# nanog_16518401_mesc_lof_mouse_gpl1261_gds1824

Organism: Mus musculus (genes given as human orthologs)
Source: Harmonizome dataset GEO Signatures of Differentially Expressed Genes for Transcription Factor Perturbations
Set type: transcription factor perturbation
Association: gene-transcription factor associations by differential expression of gene following perturbation of transcription factor
Measurement: gene expression by microarray

Increased expression (68):
KRT8, FGFBP1, LRPAP1, CYP2S1, VGLL3, H19, IGF2, NELFA, MEP1B, PERP, GLRX2, H2BC4, LXN, PMAIP1, HSPA1B, ID3, ARHGEF26, GJA1, SCAMP1, GABRA1, CWC22, RPL13, FLNB, CALCOCO2, SPESP1,
CA2, CSRNP1, S100A6, LGALS1, ID1, LPAR6, ZNF560, IGFBP3, SLC25A20, SFMBT2, AMOTL2, FAT1, FGF1, NODAL, KRT18, PMM2, ADRB3, LONP2, EFNB2, DKK1, THBS1, ANXA3, DDIT4L, ZFAND2A, CCN1,
KRTAP4-9, DST, SS18, ETL4, CAPN2, PLAGL1, ZWINT, COCH, FUNDC1, UBC, ARG2, REXO2, IRGM, PDGFRL, PLPP3, FBP2, PLK3, CCNO

Decreased expression (124):
BNIP3, H1-0, KDM5B, NANOG, MARCKS, ESRRB, KAT6B, NAMPT, SNRNP27, FIGNL1, NIPSNAP1, POLR3G, EGR1, FYTTD1, PDK1, FXYD6, IGF2BP2, ACTN3, FBLIM1, SLC7A3, NDUFV3, IFT43, CDYL2, PCLAF, HSF2BP,
FZD5, PLA2G10, ZIC5, MID1, A2M, LRRC2, TCL1A, MMUT, PFKP, COMMD1, TPI1, GLI2, SINHCAF, LRRC34, FKBP3, TTI1, PRELID2, SLC11A1, ERAS, APOBEC3B, IFITM3, MANBA, PHGDH, IER3, BHLHE40,
EIF1AX, ANP32A, SYCE2, G2E3, HCK, PAX6, TUBA3E, NR0B1, CSNK1A1, PSIP1, RFC4, LDHB, IFITM2, TMED7, TUBB2B, DNAJC6, INHBB, STAT6, SMC1B, ARMCX2, GCAT, SWI5, GNG3, PNO1, IDI1,
LCK, BICRAL, OSBPL1A, JAM2, CCND1, NFYB, N4BP3, TMSB10, OOEP, PNMA2, TAF9, NADK2, UNKL, NEFM, DDX4, EIF4H, GLUD1, PSRC1, GPN3, CCNG1, MBNL2, DDAH1, GLIS2, ENPP3, HMGXB4,
CDKN1C, SELENOP, SGCE, HMGA2, KLF3, DNAJB9, MBNL3, TAF1D, IFT70B, GPAT3, AKR1B10, PEG3, ARIH2, KCMF1, SELENOS, CCSER1, SPTA1, S100A10, ID2, DCAF12L1, ZNRF2, HMOX1, HMGN5, LPAR4

Study: GDS1824
Link: http://www.ncbi.nlm.nih.gov/geo/query/acc.cgi?acc=GDS1824
